Set: Rpe65 KD mouse GSE3249 sample 1142
Species: Mus musculus
Database: Enrichr library Gene Perturbations from GEO
Study: GSE3249
Set type: genes differentially expressed after knockdown, knockout, mutation or overexpression of the named gene
Resource: http://www.ncbi.nlm.nih.gov/geo/

Up-regulated or higher (276):
1700086P04Rik, 2810025M15Rik, 2810408M09RIK, 2900012M01Rik, 2900052N01Rik, 2900092D14Rik, 3110039C02Rik, 4833428M15Rik, 4930505M18Rik, 4930553P18Rik, 4930570G19Rik, 5033430J17RIK, 5430420F09Rik, 5830410O09RIK, 6720475J19Rik, 9330159M07Rik, A230065C20Rik, A430105J06Rik, A630072M18Rik, A730062M13Rik, AA619741, Abca1, Abhd14b, Agap2, Agtpbp1,
Agtr1a, AI118078, AI194348, AI429214, AI450353, AI835735, Akap6, Aldh1a1, Alpk2, Antxr2, Ap1s3, Ap4m1, Apela, Apoc3, Aqp4, Armcx6, Arsi, Atp13a4, AU044157, AW556556, Aym1, B230354O11Rik, B3galt1, BC026585, BC048546,
Bfsp1, Birc7, Bpifa5, Brinp3, Btc, C030011L09Rik, C030026M15Rik, C1ql1, C3, Card10, Carhsp1, Cavin3, Cd24a, Cd44, Cd9, Cdcp3, Cdh11, Cdh9, Cdk5rap1, Cebpd, Cfap119, Cfap54, Cfap69, Cfi, Chst14,
Clrn1, Cnksr1, Col4a1, Cox4i2, Creg2, Cryaa, Cryba2, Cryba4, Crybb1, Crybb3, Cryga, Crygb, Crygd, Crygf, Crygn, Ctxnd1, Cutal, Cxcl17, Cyp3a25, D11Ertd80e, D12Ertd216e, D13Ertd666e, D530017H19Rik, D930050J11, Dglucy,
Dnah11, Dnase2b, Dnm3os, Doc2a, Dpy19l3, Dynlrb2, Dynlt1a, Dyrk3, E130119H09Rik, Edn2, Efcab12, Efcab7, Efnb2, Egr1, F11, F8, Fabp5, Fat1, Fgf2, Fgf2os, Flad1, Fn3krp, Folh1, Gabra2, Gabra4,
Gdpd3, Gja3, Glycam1, Gm10375, Gm15728, Gm17753, GM19512, GM20249, GM3601, Gm44196, Gm5141, Gm527, Gm5617, Gm6860, Gm9222, Gpatch11, Gpatch3, Gpr137c, Gprc5b, Gpx3, Grb7, Grifin, Grk1, Gstt3, Gucy2e,
Gulp1, H2-T7, Hey2, Hnf4aos, Hs3st1, Hspb1, Htr1b, Hyal1, Igfbp6, Il18, Il1f10, Il36b, Iqcg, Iqck, Iqcm, Irx2, Kansl1l, Kcnc4, Kcnh5, Kcnj10, Kcnj12, Kcnq1ot1, Kif9, Klrg2, Lce3c,
Ldlrad3, Lgals2, Lgals3, Lim2, LOC624295, Lpcat2, Lrrc2, Lsm11, Lsm12, Mamdc2, Mest, Mettl27, Mip, Mlf1, Mss51, Mtrex, Mtrr, Muc2, Nadk2, Nat1, Nnat, Npy4r, Nradd, Nudt6, Nxph4,
Ogn, Optc, Orai2, Otor, Paip1, Pakap, Pam, Parp16, Pccb, Pcdhb15, Pcdhb3, Pcdhb8, Pcdhb9, Pdzrn4, Pidd1, Pkp1, Plaat3, Polr1g, Polr2f, Postn, Ppp1r18os, Ppp1r3b, Prc1, Prelp, Prss54,
Prtg, Pter, Ptpn4, Qrfpr, Rcor2, Rida, Cck, Rwdd4a, S100a4, S1pr3, Sbspon, Serpine2, Sftpb, Sh3gl3, Slc10a4-ps, Slc15a2, Slc18a2, Slc25a41, Slc5a7, Slc6a2, Sox30, Sspo, Stard13, Stk32a, Stum,
Tead2, Tescl, Thg1l, Timeless, Tirap, Tmem181a, Tmem181c-ps, Tmem26, Tmem37, Tnip1, Trhde, Tsacc, Ttll6, Uggt2, Uty, Vsig2, Vsx1, Wbp2nl, Wdfy1, Xlr4b, Zc3hav1l, Zfp146, Zfp458, Zfp575, Zfp715,
Zfp979

Down-regulated or lower (323):
130004C03, 1500015A07Rik, 1600014C23Rik, 1700012D01Rik, 1700016A09Rik, 1700020G03Rik, 1700021A07Rik, 1700128F08Rik, 2610028D06Rik, 2610507I01Rik, 2700057C20Rik, 2810043O03Rik, 2810428J06Rik, 2900019E01Rik, 3010001F23Rik, 3110005L21Rik, 3110005L24Rik, 4732496C06Rik, 4833408G04Rik, 4833428L15Rik, 4921506L19Rik, 4921509J17Rik, 4921532D01Rik, 4930423M02Rik, 4933406J10Rik,
4933427C19Rik, 5330423I11Rik, 5330430B06Rik, 5730411F24Rik, 5730419F03Rik, 5730507C01Rik, 5730552O08Rik, 5930422O12Rik, 5930427L02Rik, 5930430O07Rik, 6330418B08Rik, 6430500C12Rik, 6430514K02Rik, 6530402F18Rik, 8030425K09Rik, 8030445P17Rik, 9030612E09Rik, 9330161A08RIK, 9330161L09Rik, 9430027B09Rik, 9630002A11Rik, A030007N12Rik, A130086G11Rik, A330009N23Rik, A730046G19Rik,
A730073F16RIK, A930018M24Rik, A930030B08Rik, A930041D05Rik, AA407107, AA408213, Abhd14a, Acoxl, Adrb1, AI605517, Als2, Amacr, Ankrd23, Ankrd33b, Apoa2, Apobec1, Apobec2, Aqp1, Arhgef10l, Ark2n, Arr3, Arrdc3, Asprv1, Atp8b3, Atpsckmt,
AU018552, AU022255, AW011738, AW552889, AY512938, B230104F01Rik, B430007K19RIK, B530045E10Rik, B930012P20Rik, B930025B16Rik, Banp, BC026513, BC027072, BC030343, BC037032, Bcas1, BE949265, Bfsp2, C030014I23Rik, C030034I22Rik, C230035I16Rik, C430042M11Rik, C76533, C78948, C79685,
C80258, C85319, Cacna1s, Cacna2d3, Calml3, Casp7, Ccdc51, Ccdc61, Cckbr, Ccl21a, Ccl4, Ccl9, Ccn4, Cd300ld, Cdc42ep2, Cep83os, Cfap53, Cfap96, Chac1, Chit1, Cldn11, Clnkos, Cnfn, Crh, Cthrc1,
D10Ertd638e, D12Ertd123e, D15Ertd529e, D6Ertd90e, Dio2, Dleu7, Dnajb13, Dubr, Dusp4, Dusp5, Dyrk1b, Dzip1, Elovl2, Eps8l1, Esco1, Etnppl, Fam219b, Fam24b, Fbxw28, Fmn2, Frmd6, Frmd8, Fscn2, FUT10, Fxyd6,
Fyb1, Gatb, Gdf11, Gdf15, Glb1l3, Gm11190, Gm11696, Gm13043, Gm14434, Gm15708, Gm19531, Gm2192, GM2485, Gm3892, Gm3893, Gm4792, Gm6225, Gm6607, Gnat2, Grin2c, Guca1b, H3c4, Hdac8, Heatr5a, Hdc,
Hilpda, Hk2, Hrct1, Icam2, Ifna2, Ip6k2, Itgb1bp2, Kcna7, Kcne2, Khsrp, Kif4, Klhl4, Krabd5, Krt12, Krtap3-1, Lce3b, Lekr1, LOC100505027, LOC552873, LOC552902, LOC675947, Lpin1, Lrfn2, Lrfn4, Lst1,
Ly6c1, Lynx1, Mal, Marchf6, Mboat2, Mef2c, Mgarp, Minar2, Mir1931, Mmp7, Mns1, Mobp, Mogat1, Ms4a15, Mtmr7, Myo7a, Nab2, Nckap5l, Ndufs2, Nfkb1, Nrtn, Nxpe4, Oas1a, Oas2, Olig1,
Opn1sw, Optn, Pantr1, Parp9, Pde6c, Pde6h, Ggt1, Pgpep1l, Pik3r4, Plcxd2, Plp1, Pnldc1, Pnpla1, Polr2k, Pou4f1, Pou6f2, Ppara, Ppargc1a, Ppcdc, Ppm1j, Ppm1n, Mbp, Prl3d1, Prph2, Prss21,
Ptch2, Pth2, Pttg1, Rabgef1, Rbp3, Rcn2, Rec8, Reep6, Rgs5, Rhod, Rmst, Rnaset2a, Rpe65, Rps9, Samd11, Scfd1, Scn2b, Scnn1a, Scube2, Sema7a, Serinc5, Serpinf2, Sfrp4, Sh2d1a, Slc17a3,
Slc5a8, Slc7a6os, Slx1b, Snap91, Snapc1, Spata6l, Spdef, Ssc5d, Sult1a1, Tac2, Tcaf2, Tial1, Tln2, Tmem18, Tmlhe, Tmprss6, Tnnt1, Tpo, Trim17, Tspyl5, Tstd1, Txndc8, Ube4bos1, Usp13, Vax2os,
Vgf, Vopp1, Vwf, Wdr82, Wdr89, Wdtc1, Wfikkn2, Xist, Xkrx, Xpnpep3, Zc3h4, Zdhhc1, Zeb1os1, Zfp429, Zfp52, Zfp69, Zfp708, Zfp775, Zfp874a, Zfp874b, Zfp92, Zfp944, Zfp994
